Clofibric Acid-448 mg/kg in Corn Oil-Rat-Liver-1d
Rattus norvegicus, Enrichr library DrugMatrix

Set type: genes differentially expressed in rat or human cells and tissues after a compound
Resource: https://ntp.niehs.nih.gov/drugmatrix/

Up-regulated or higher (294):
Aadat Abcb6 Abcd3 Acaa1b Acaa2 Acaca Acadl Acadm Acads Acadvl Acat1 Acbd6 Acox1 Acox2 Acp2 Acsl1 Acsl3 Acsl4 Acsm2 Acy1 Adh4 Adi1 Adora3 Adtrp Auh
Ahcy Aifm1 Aig1 Akr1c14 Akr1d1 Akr7a3 Aldh3a2 Amacr Arf5 Asgr1 Atp5f1d Atp5mc3 Atp5mf Atp5po Azgp1 Bbs2 Bmp1 Bri3 Bsg Btf3 C13h1orf115 Cavin3 Cbs Cdc50a Cdh17
Cdv3l1 Cebpa Cept1 CES5 Cfl1 Chchd3 Chkb Chpt1 Cidea Cisd3 Clu Cmbl Cmc1 Comt Cops4 Coq3 Cox5a Cpq Cpt1a Cpt1b Cpt2 Cr1l Crat Crot Ctsd
Cyp2a2 Cyp2e1 Cyp3a23-3a1 Decr1 Dhdds Dnajc15 Dpys Dstn Dusp11 Echdc2 Eci3 Eef2 Ehhadh Ei24 Eif4ebp1 Eif5 Emc10 Enc1 Enpp2 Ephx1 Ephx2 Erlin1 Ethe1 Exosc4 Fads1
Fads2 Fah Fahd2a Fbp1 Fbxw5 Fcgrt Fth1 Gadd45a Gars1 Gchfr Gjb1 Glod5 Got2 Grpel1 Gstt3 Gys2 Haao Hacl1 Hadh Hadhb Havcr1 Hdip1 Herpud1 Hibadh Hikeshi
Hnrnpm Hsd17b10 Hsd17b2 Hsd17b6 HSD3B Hspa8 Hspe1 Immt Inhbe Irak1 Irf7 Irf9 Isca2 Klc4 Klf15 Klf9 Kmt2b Lamtor2 Ldhal1 Lhpp LOC120102456 LOC364802 Lrpprc Map2k5 Mbl1
Mdh2 Mecr Mfn2 Mfsd2a Mgmt Mgst1 Mif Mlycd Mmp2 Mrpl32 Mrps23 Mrps30 Mrps33 Mrps35 Mst1 Mtarc1 Naxd Ncln Ndufa3 Ndufa5 Ndufb10 Ndufb7 Ndufs7 Ndufv2 Nipsnap3a
Nlgn2 Nme2 Nnt Nptxr Nr0b2 Nr1i2 Nubp1 Nudt7 Nupr1 Oas1k Oplah Park7 Pdcd2 Pdk2 Pdk4 Pecr Pemt Pex11a Pgam1 Pgcka1 Pgk1 Pgrmc2 Pitrm1 Plbd2 Plekhb1
Pmpca Pnpla2 Pon2 Pop5 Popdc2 Ppcs Ppfibp1 Ppp1cb Prdx1 Prelid1 Psat1 Psmb7 Psmd2 Psme1 Psme2 Pxmp4 Rab5if Rack1 Rbbp7 Rbis Rbp1 Rdh16 Reep6 Retsat RGD1564906
Rnf128 Rnf130 Rnps1 Rpl12 Rpl32 Rps10 Rps17 Rps19 Rps8 Rpsa Rxrg Sdf4 Sds Selenof Sert1 Shfl Skic8 Slc10a1 Slc16a1 Slc22a18 Slc22a7 Slc25a10 Slc25a20 Slc25a30 Slc25a33
Slc27a2 Slc38a3 Slc3a2 Slc6a13 Smim14 Snrpel1 Sod1 Sorbs1 Spp2 Srd5a1 Stard7 Stmn1 Stradb Sts Suclg1 SULT1C1 Sult1e1 Tacr1 Tfam Tgoln2 Timm10 Timm10b Timm13 Timm23 Tmbim6
Tmem14c Tmem205 Tmem53 Tp53i13 Txn1 Txnip UGT1A6 Ugt2b15 Uqcrc2 Uqcrh Urod Use1 Usp18 Vdac2 Vegfa Vnn1 Vtn Xylb Zfp354a

Down-regulated or lower (306):
Depp1 Mrpl11 Slc37a4 Creld2 Mtch2 Hnrnpk Rnase4 Glyatl2 Helz2 Nme3 Serping1 Fcna Atp6v0b Rarres2 Zfp36l1 Zfand6 Nrep RT1-Da RGD1565157 Cyp51 Anapc2 Gnpnat1 Sub1 Itm2c Serpina3c
Cd14 Tpt1 Copb2 Serp1 Acly Insig2 Hsd3b7 Abcc6 Ftcd Sptbn1 Ppp1r3c Sdhb Apoc1 Vkorc1 Klkb1 Tram1 Ddx1 Tmed7 Cops9 Rcl1 Fmo1 Sult1a1 Phlda3 Dynlt3 Akr1a1
Sparc Idi1 Pxmp2 Pkdcc Pabir1 Apoa1 Nsdhl Cyp1a2 Ctsh Copa Hrg Urah Serpina3n Mrps5 Pck1 Babam2 Cyb5a Hhex Slc25a3 Hspa5 Pah Spc24 Cd74 Guk1 Kcna2
Oaf Fetub Tmem50a Ntmt1 LOC120101643 Napa F10 Gck Rtcb Alb Hsbp1 Mat1a Dhrs1 Ostf1 Ldha Hmgcr Katnbl1 Vamp4 Alcam Cdo1 Ubl4a Rpl6 Bmal1 A2m Nt5e
Dio1 Serpina3m Hp Nudt4 LOC685548 Nsun2 Sdf2l1 Ccl6 Mtarc2 Dgat2 Abca8a Nfe2l2 Pgap6 Fahd1 Plaat3 Timm17a Stmp1 Tmem176a Rida Prph Ccdc47 Arhgef19 Nit1 Msmo1 Mcee
Rpl39 Ier2 Tars1 Sult2a1 Snrnp25 Psmg1 Cideb Slc66a2 Tubb4b Apcs Fgb Prodh1 Mgat4b Swi5 Ghdc Tmem97 Rpl10 Abcb11 Acss2 Stac3 Vps51 Cisd1 Aox1 Gc Ebp
Uso1 Tmem254 Nit2 Asic3 Rmnd5a Psmd11 Adipor2 Cyp2c6 Prkd3 Apoa2 Manf Avpr1a Acta2 LOC302085 Plpp3 Rdh11 Eif2s2 Dlc1 Fmo5 Sc5d C9 H1f0 Id2 Ndufaf8 Glul
Itih3 Npc2 Slc2a2 Tfrc Ppa1 Orm1 Rab11a Hao2 Lypla1 Etfb Insyn1 Apoe G0s2 Fam98a Usp5 Cpeb4 Psmb3 Papss2 Cpb2 Erp29 Lcat Gda Sec11a Stt3b Wsb2
Tsku Gbe1 Pdia3 Isyna1 Srsf5 C1qb Pnp Serpini2 Pmvk Psmc4 Lyve1 Rab29 Pnrc1 Itih4 C3 Sec22b Anapc11 Dnajc3 Slc19a2 Ltap1 Pon1 Ca3 Col4a1 Pigr Cdc42
Copz1 Rab38 Cth Emc3 Apoa5 Eef1b2 Mvd Tat Fam120a Rrp7a Lamtor1 Rraga C1qa Cpn1 Scoc Taldo1 Ipo7 Pts Adh1c Prodh2 Dnase1l3 Fkbp11 Serpind1 Gstm1 G6pc1
F5 Cfi Lrp1 Eif3g Dhtkd1 Selenop Tln2 Amfr Pdia4 Nr1h4 Rcbtb2 Tst Rpl23 Mvk Sigmar1 Smpd1 Serf2 Sft2d1 Mal2 Trap1 Mrpl17 Baat Sephs2 Mrfap1 Chmp5
Hacd2 Fabp1 Cxcl12 Ugp2 Rps11 Sumo3 Tmed9 Cd63 C18h18orf32 Shmt2 Cd302 Rps20 Ces1c Cyp2c11 Wfdc2 Igfbp3 Abi1 Ctss Arap1 Tsc22d1 Ang Fasn Cp Fdft1 Sccpdh
Mpc1 Icam1 Osgin1 Agl Kdelr1 Ccdc126
